Organism: Homo sapiens
Source: Enrichr library LINCS L1000 Chem Pert
Set type: genes differentially expressed after treatment with a drug or compound
Resource: https://clue.io/

Up-regulated or higher (102):
ATAD2, BNC2, ARPC2, GATA1, SYNGR3, PWP1, RARB, CRYGA, CFAP68, PGM1, ADAM28, FN1, ESR1, PTK2B, TMEM258, HNRNPH2, CCDC144A, SDHB, CDHR1, ANXA2P1, MOG, CEP68, EPS8, OR10J1, CLN3,
PSD4, PCLAF, LOXL1, CCR9, BCAT1, ALDOB, CCL5, ITFG2, PLEKHH3, B3GALT1, ANKRD12, PMP22, CYBB, ERGIC3, CGREF1, DENR, CASKIN2, APEH, CHN2, STX1A, ALDH7A1, NR2F6, LYRM1, KERA, GRN,
DBI, ENSA, HSD17B11, CANT1, EPHA3, HEBP1, AMT, ABCB6, HLTF, HLF, CRYGC, ASB4, CD81, ARHGAP25, AMZ2, CACNB2, ITGB3, PMPCA, HSPH1, ERAP1, ATP6V0E1, PLS1, AURKA, EHMT1, ST3GAL6,
AKAP9, CGGBP1, MBNL2, SH3BP5, RGS2, MVB12B, CEP97, EP300, MYO1F, AKR1A1, NPBWR2, APOB, ATP6V0A2, TP53, RAB11B, P2RY13, REEP5, PNLIPRP2, ERLIN1, DICER1, CRYGB, INO80B, SPR, CLN5, PKP3,
CD84, ANXA2P2

Down-regulated or lower (68):
- ABCC6 (ATP binding cassette subfamily C member 6)
- ADAMTS7 (ADAM metallopeptidase with thrombospondin type 1 motif 7)
- AKR1C3 (aldo-keto reductase family 1 member C3)
- AP1S1 (adaptor related protein complex 1 subunit sigma 1)
- AP3S2 (adaptor related protein complex 3 subunit sigma 2)
- APEX1 (apurinic/apyrimidinic endodeoxyribonuclease 1)
- ARID5B (AT-rich interaction domain 5B)
- ASS1 (argininosuccinate synthase 1)
- ATP5MJ (ATP synthase membrane subunit j)
- ATXN10 (ataxin 10)
- BAD (BCL2 associated agonist of cell death)
- BEX4 (brain expressed X-linked 4)
- CALU (calumenin)
- CDC14B (cell division cycle 14B)
- CDK10 (cyclin dependent kinase 10)
- CDK16 (cyclin dependent kinase 16)
- CDKN1B (cyclin dependent kinase inhibitor 1B)
- CHRNA3 (cholinergic receptor nicotinic alpha 3 subunit)
- COLEC12 (collectin subfamily member 12)
- COLQ (collagen like tail subunit of asymmetric acetylcholinesterase)
- COX7C (cytochrome c oxidase subunit 7C)
- CPA2 (carboxypeptidase A2)
- CTDSP2 (CTD small phosphatase 2)
- DOCK6 (dedicator of cytokinesis 6)
- DPY19L2P2 (DPY19L2 pseudogene 2)
- DSP (desmoplakin)
- DTX2 (deltex E3 ubiquitin ligase 2)
- ECEL1 (endothelin converting enzyme like 1)
- EHD1 (EH domain containing 1)
- ELK4 (ETS transcription factor ELK4)
- EPB41L2 (erythrocyte membrane protein band 4.1 like 2)
- EXT1 (exostosin glycosyltransferase 1)
- EYA2 (EYA transcriptional coactivator and phosphatase 2)
- FAIM (Fas apoptotic inhibitory molecule)
- FEZ2 (fasciculation and elongation protein zeta 2)
- GABBR2 (gamma-aminobutyric acid type B receptor subunit 2)
- GAPDH (glyceraldehyde-3-phosphate dehydrogenase)
- GM2A (ganglioside GM2 activator)
- HIP1R (huntingtin interacting protein 1 related)
- HNRNPUL2 (heterogeneous nuclear ribonucleoprotein U like 2)
- IER3IP1 (immediate early response 3 interacting protein 1)
- LAMB4 (laminin subunit beta 4)
- LRFN4 (leucine rich repeat and fibronectin type III domain containing 4)
- MTMR8 (myotubularin related protein 8)
- NFIB (nuclear factor I B)
- NOS2 (nitric oxide synthase 2)
- NTRK2 (neurotrophic receptor tyrosine kinase 2)
- NUCB1 (nucleobindin 1)
- OPRM1 (opioid receptor mu 1)
- OR7E19P (olfactory receptor family 7 subfamily E member 19 pseudogene)
- OXA1L (OXA1L mitochondrial inner membrane insertase)
- PHKB (phosphorylase kinase regulatory subunit beta)
- PIGF (phosphatidylinositol glycan anchor biosynthesis class F)
- PPIA (peptidylprolyl isomerase A)
- RASA1 (RAS p21 protein activator 1)
- RREB1 (ras responsive element binding protein 1)
- SLC26A1 (solute carrier family 26 member 1)
- SMNDC1 (survival motor neuron domain containing 1)
- SOX11 (SRY-box transcription factor 11)
- TMT1A (thiol methyltransferase 1A)
- ZNF783 (zinc finger protein 783)
- ZNF787 (zinc finger protein 787)
- ZNF79 (zinc finger protein 79)
- ZNHIT2 (zinc finger HIT-type containing 2)
- ZNHIT3 (zinc finger HIT-type containing 3)
- ZNHIT6 (zinc finger HIT-type containing 6)
- ZWILCH (zwilch kinetochore protein)
- ZWINT (ZW10 interacting kinetochore protein)

Gene list: CPC006 DV90 6H-mln4924-11.1
